# Retinoic acid_SNU-1

Organism: Homo sapiens
Source: Harmonizome dataset Tahoe Therapeutics Tahoe 100M Perturbation Atlas
Set type: drug perturbation
Association: gene-drug perturbation associations by differential expression of gene following drug perturbation
Measurement: gene expression by RNA-seq

Retinoic acid perturbation in SNU-1 cell line (Tahoe Therapeutics)

Increased expression (100):
VCL, PDE4B, PDE4D, HDAC9, EGFR, SOX6, PDGFC, NBEA, IMMP2L, NFAT5, TXNRD1, ADAM10, ZEB1, GLI2, PYGB, GLI3, B3GALT1, PKM, AHCYL2, SPATS2L, TMEM65, BMP2K, GCLM, EFNA5, PRELID2,
MAP3K14, TGFBR3, FOXP1, LOXL3, INPP4B, TBC1D5, TSC22D1, TJP1, EEF1A1, SMYD3, XKR6, GSE1, SDK1, ZBTB20, CORO1C, SHC1, MACROD2, PTPRG, TBL1XR1, TTC28, MYO5C, GPHN, PICALM, CNOT6L, DPYD,
ECT2, NQO1, PARD3B, MINDY2, ZNF644, ZNF608, STAT1, RAB27B, ITGB1, SMAD6, EML4, BNIP3, ALDH3A2, SPTAN1, CDC42BPA, EXOC4, FER, MICAL2, FHAD1, ADNP, VPS13B, DDAH1, EIF4B, NPAS2, AGAP1,
LPP, MYOF, BCKDHB, SRPK2, TCF7L2, RPL3, KLC1, MKI67, PRUNE2, PPP1R9A, CRIM1, PHF21A, EIF4G1, LONRF2, CCND1, CACNB4, PIWIL1, IBTK, ZNF438, FCHSD2, DOCK3, RTN4, FAM91A1, CDK14, BLTP1

Decreased expression (100):
- PTMA (prothymosin alpha)
- GAPDH (glyceraldehyde-3-phosphate dehydrogenase)
- TPT1 (tumor protein, translationally-controlled 1)
- RPS6 (ribosomal protein S6)
- RPS8 (ribosomal protein S8)
- RPL35A (ribosomal protein L35a)
- HSPA5 (heat shock protein family A (Hsp70) member 5)
- RPL31 (ribosomal protein L31)
- HSP90B1 (heat shock protein 90 beta family member 1)
- RPL23 (ribosomal protein L23)
- RPL34 (ribosomal protein L34)
- TMSB10 (thymosin beta 10)
- RPL37A (ribosomal protein L37a)
- RPL9 (ribosomal protein L9)
- RPS19 (ribosomal protein S19)
- RPLP1 (ribosomal protein lateral stalk subunit P1)
- RPLP2 (ribosomal protein lateral stalk subunit P2)
- RPL26 (ribosomal protein L26)
- RPS3 (ribosomal protein S3)
- RPS23 (ribosomal protein S23)
- RPS12 (ribosomal protein S12)
- SCD (stearoyl-CoA desaturase)
- RPS25 (ribosomal protein S25)
- RPS27A (ribosomal protein S27a)
- RPL12 (ribosomal protein L12)
- RPL19 (ribosomal protein L19)
- ARL4C (ARF like GTPase 4C)
- HSP90AA1 (heat shock protein 90 alpha family class A member 1)
- RPS13 (ribosomal protein S13)
- B2M (beta-2-microglobulin)
- NAP1L1 (nucleosome assembly protein 1 like 1)
- ACTG1 (actin gamma 1)
- EIF1 (eukaryotic translation initiation factor 1)
- RPL11 (ribosomal protein L11)
- RPS21 (ribosomal protein S21)
- S100A9 (S100 calcium binding protein A9)
- RPL7A (ribosomal protein L7a)
- S100A6 (S100 calcium binding protein A6)
- FTL (ferritin light chain)
- RPL36 (ribosomal protein L36)
- WSB1 (WD repeat and SOCS box containing 1)
- RPL32 (ribosomal protein L32)
- RPS24 (ribosomal protein S24)
- RPL5 (ribosomal protein L5)
- RACK1 (receptor for activated C kinase 1)
- RPS14 (ribosomal protein S14)
- CPED1 (cadherin like and PC-esterase domain containing 1)
- UBC (ubiquitin C)
- RPL7 (ribosomal protein L7)
- RPS27 (ribosomal protein S27)
- RPL17-C18orf32 (RPL17-C18orf32 readthrough)
- RPS11 (ribosomal protein S11)
- VIM (vimentin)
- RPS16 (ribosomal protein S16)
- RPL8 (ribosomal protein L8)
- RPL36A (ribosomal protein L36a)
- RPLP0 (ribosomal protein lateral stalk subunit P0)
- PABPC1 (poly(A) binding protein cytoplasmic 1)
- RPS29 (ribosomal protein S29)
- RPS10 (ribosomal protein S10)
- RPS17 (ribosomal protein S17)
- HSPB1 (heat shock protein family B (small) member 1)
- PFN1 (profilin 1)
- RPL37 (ribosomal protein L37)
- RPL27A (ribosomal protein L27a)
- NACA (nascent polypeptide associated complex subunit alpha)
- RPL30 (ribosomal protein L30)
- TPI1 (triosephosphate isomerase 1)
- NUCKS1 (nuclear casein kinase and cyclin dependent kinase substrate 1)
- ENO2 (enolase 2)
- EIF4A1 (eukaryotic translation initiation factor 4A1)
- ARL6IP1 (ARL6 interacting reticulophagy regulator 1)
- RPL18 (ribosomal protein L18)
- S100A10 (S100 calcium binding protein A10)
- ERO1A (endoplasmic reticulum oxidoreductase 1 alpha)
- TMSB4X (thymosin beta 4 X-linked)
- ENO1 (enolase 1)
- RPL28 (ribosomal protein L28)
- RPL15 (ribosomal protein L15)
- FN1 (fibronectin 1)
- RPS15 (ribosomal protein S15)
- GOLGA4 (golgin A4)
- LOC102724023 (glutamine amidotransferase class 1 domain containing 3B)
- RPS5 (ribosomal protein S5)
- MYL12B (myosin light chain 12B)
- RPL13A (ribosomal protein L13a)
- MTHFD1L (methylenetetrahydrofolate dehydrogenase (NADP+ dependent) 1 like)
- MT2A (metallothionein 2A)
- HSP90AB1 (heat shock protein 90 alpha family class B member 1)
- NDRG1 (N-myc downstream regulated 1)
- COX4I1 (cytochrome c oxidase subunit 4I1)
- RPL10A (ribosomal protein L10a)
- GNAS (GNAS complex locus)
- RPS4X (ribosomal protein S4 X-linked)
- UQCRB (ubiquinol-cytochrome c reductase binding protein)
- RPL35 (ribosomal protein L35)
- RPS20 (ribosomal protein S20)
- EBNA1BP2 (EBNA1 binding protein 2)
- ASCC3 (activating signal cointegrator 1 complex subunit 3)
- CCNI (cyclin I)
